Gene set: CPC016 MCF7 6H-malonoben-10.0
Species: Homo sapiens
Database: Enrichr library LINCS L1000 Chem Pert
Set type: genes differentially expressed after treatment with a drug or compound
Resource: https://clue.io/

Up-regulated or higher (116):
AAK1 ABCA5 ACO2 ADAM11 ADCY2 ADCYAP1 ADH5 AGK AK2 AKIRIN2-AS1 AKR1C2 ALPG AMACR AMDHD2 ANXA2P1 ANXA2P2 AOX1 AP3S2 ASRGL1 BATF BCKDK BCL10 BHLHE40 BTBD2 C2CD5
C5 CACNG4 CACNG5 CAPN10 CARMIL1 CASKIN2 CBLL1 CCDC22 CCL25 CDH3 CDHR1 CHRNG CIZ1 CLTA COIL COL8A2 CPSF7 CPT1A CRB1 CRIM1 CRY2 CYP2W1 DAZAP2 DCAF10 DECR2
DHX38 DNAH6 DNMT3L DPM2 DPT DRD2 DSG2 DYNC2LI1 EIF1AX ELAVL1 ENTREP3 EPS15 ERLIN1 FAIM FBXL12 FDFT1 FERRY3 FTSJ1 GAPDH GAR1 GDI2 GINS3 GRID2 GRIK1 GYS1
HEMK1 HHLA1 HSD17B11 IDUA IL22RA1 IL6ST ITGA4 ITGB1BP2 ITPR1 JPT2 JUN KRT84 L1CAM MAIP1 NAXD NFKBIB NPRL3 PTK2B PTPN21 RAC2 RBM15B RRP8 SGF29 SIGLEC8 SLC27A3
SLCO5A1 SMC1A SMNDC1 SMYD3 SNCA SORBS3 STX1A TAF4 TBC1D1 TCERG1 TCF12 TNPO2 TOR1AIP1 TRIM13 ZNF33B ZNF862

Down-regulated or lower (29):
- ABHD2 (abhydrolase domain containing 2, acylglycerol lipase)
- AOX1 (aldehyde oxidase 1)
- ARID1A (AT-rich interaction domain 1A)
- ATP5MJ (ATP synthase membrane subunit j)
- BABAM2 (BRISC and BRCA1 A complex member 2)
- CCNA1 (cyclin A1)
- CD320 (CD320 molecule)
- CD44 (CD44 molecule (IN blood group))
- CDK10 (cyclin dependent kinase 10)
- CEP57 (centrosomal protein 57)
- COL18A1 (collagen type XVIII alpha 1 chain)
- COL4A1 (collagen type IV alpha 1 chain)
- COPB2 (coat protein complex I subunit beta 2)
- CUL3 (cullin 3)
- DDR1 (discoidin domain receptor tyrosine kinase 1)
- DLGAP1 (DLG associated protein 1)
- ECEL1 (endothelin converting enzyme like 1)
- ELOC (elongin C)
- FBXO24 (F-box protein 24)
- FKBP1A (FKBP prolyl isomerase 1A)
- GPAA1 (glycosylphosphatidylinositol anchor attachment 1)
- KLHL21 (kelch like family member 21)
- KLK8 (kallikrein related peptidase 8)
- MTCL1 (microtubule crosslinking factor 1)
- OLFML2B (olfactomedin like 2B)
- PTPRK (protein tyrosine phosphatase receptor type K)
- TFDP1 (transcription factor Dp-1)
- TNFRSF4 (TNF receptor superfamily member 4)
- WASHC3 (WASH complex subunit 3)
